Gene list: GSE96649 1 V 3 DEXAMETHASONE HUMAN
Species: Homo sapiens
Database: Enrichr library RummaGEO DrugPerturbations 2025
Study: GSE96649
Set type: genes differentially expressed after treatment with a drug or compound
Resource: https://rummageo.com/

Up-regulated or higher (1118):
A4GALT, AACS, AASS, ABCA12, ABCA2, ABCA7, ABCC10, ABCC4, ABCC8, ABHD12, ABHD2, ABLIM2, ABTB3, ACACB, ACOT6, ACOT7, ACSBG2, ACSL1, ACSL3, ACSL5, ACSS1, ACSS2, ACTN1, ADAM15, ADAMTS15,
ADAMTS2, ADAMTS7, ADAMTS8, ADGRA2, ADGRG2, ADGRG6, ADGRL1, ADIPOR2, ADRA1B, ADRA2A, AFDN, AFF1, AGFG2, AGPAT2, AGPAT3, AGTPBP1, AHNAK, AHNAK2, AK4, AKAP10, AKAP12, AKAP13, ALKBH7, ALOX15B, ALOX5AP,
ALPP, AMOTL2, ANGPTL4, ANK3, ANKRA2, ANKRD11, ANKRD22, ANKRD28, ANKRD29, ANKRD33B, ANKRD35, ANKRD44, ANPEP, ANXA2, ANXA2R, ANXA6, AP2A1, APOD, APOL2, AQP3, ARAP2, ARF6, ARHGAP10, ARHGAP6, ARHGEF26,
ARHGEF37, ARHGEF4, ARL2BP, ARL4A, ARMC8, ARRB1, ARRDC1, ARRDC2, ARX, ASB13, ASB9, ASRGL1, ATAD2, ATF6, ATG16L1, ATOH8, ATP10A, ATP1A4, ATP2B4, B3GNT5, B3GNT9, B4GALT1, BAG3, BAIAP2, BAIAP2L2,
BCAS4, BCL2L1, BCL3, BCL6, BCL7C, BCL9L, BCR, BDKRB2, BEST2, BFAR, BICDL1, BIRC3, BKGD, BMERB1, BMP8B, BNC2, BPTF, BTG1, C1orf115, C1orf116, C1QTNF1, C1RL, C1S, C3, C5AR2,
C6orf132, C9orf152, C9orf78, CA9, CABLES2, CACNA1H, CACNA2D3, CALCOCO2, CALD1, CALM1, CALM2, CAMKK1, CAPN2, CAPN8, CAPZB, CASZ1, CAV1, CAV2, CAVIN2, CBX4, CCDC40, CCDC6, CCND1, CCNY, CCSER2,
CD38, CD59, CD9, CD99, CDC20, CDC42BPB, CDC42EP3, CDC42EP4, CDH17, CDHR1, CDIP1, CDK19, CDKL5, CDKN1C, CDPF1, CDR2L, CEBPB, CEBPD, CEP70, CEP85, CERK, CES4A, CFC1, CFLAR, CGN,
CHD6, CHKA, CHORDC1, CHRNA2, CHST12, CHST3, CHST7, CIAO2B, CIDEC, CITED2, CITED4, CKB, CLASP1, CLEC16A, CLMN, CLMP, CLPTM1L, CLTB, CMIP, CNIH4, CNN2, CNN3, CNOT12, CNST, COA7,
COBL, COG1, COL15A1, COMTD1, COQ8B, CORO1C, CORO2A, COX10, CPB2, CPEB4, CPM, CPPED1, CRACD, CREB3L2, CRTC1, CRY2, CRYGN, CRYZ, CSF3, CSNK1A1, CSNK1D, CST1, CST2, CTBP2, CTDSPL,
CXADR, CXCL2, CYP4F12, CYP4F22, CYTH1, CYTH3, DAG1, DCAF4, DCAF6, DCBLD2, DCN, DCST2, DCUN1D3, DDIT4, DDR1, DDX17, DDX19A, DECR1, DEGS1, DENND2A, DENND3, DEPDC7, DEPP1, DGKH, DHRS9,
DIPK1B, DKK3, DLG5, DNAH5, DNAJB1, DNAJC15, DNAJC6, DNER, DNM1L, DNM2, DOCK4, DOK7, DPEP2, DPYSL3, DSCAML1, DSPP, DTNB, DUSP12, DUSP22, DYNC2I1, EBF4, ECE1, ECI2, ECPAS, EDARADD,
EDN3, EEF2K, EEPD1, EFCAB12, EFHD1, EFHD2, EFNA4, EGFLAM, EGFR, EHD2, EHMT1, ELK4, ELOA, ELOC, ELOF1, EMP1, EMP2, ENOX1, ENTPD2, ENTPD6, EPB41L4A, EPB41L4B, EPN2, EPSTI1, ERC1,
ERG28, ERGIC1, ERLIN2, ERO1B, ERRFI1, ESYT2, ETNK2, ETS2, EVA1C, EVL, EZR, F11R, F2R, F2RL1, F8A1, FA2H, FABP5, FAIM, FAM107A, FAM177A1, FAM219B, FAM222B, FAM43A, FANCC, FARP1,
FASN, FAT1, FAXDC2, FBRSL1, FBXL16, FBXO31, FCHO2, FGA, FGD4, FGFBP3, FGFR1, FIBCD1, FIZ1, FKBP1B, FKBP5, FLNB, FLVCR2, FMO5, FN3K, FNBP1L, FNDC4, FOS, FOSL2, FOXL1, FOXO3,
FRMD3, FRYL, FSCN1, FSTL3, FTH1, FZD5, FZR1, G6PC1, GADD45B, GALNS, GALNT18, GALNT2, GAS2L1, GATD3, GBA2, GGT5, GIPC1, GJA1, GJB3, GLDC, GLIS3, GLRX, GLTP, GLUL, GMNN,
GMPR, GNA12, GOLIM4, GOLPH3, GOLT1A, GPAM, GPR153, GPR161, GPRIN2, GPT2, GRAMD4, GREB1L, GRHPR, GRID1, GRIK5, GRINA, GRK5, GSAP, GSN, GTF2IRD1, GTF3C6, HAL, HAPLN2, HAVCR1, HCFC2,
HECTD4, HECW1, HEG1, HELZ2, HERC3, HERC5, HERC6, HERPUD2, HES2, HGD, HILPDA, HIP1R, HIPK2, HIVEP3, HMGCR, HMGCS1, HMOX2, HNRNPF, HOGA1, HOMER2, HOOK3, HPCAL1, HPD, HPGD, HRK,
HROB, HS3ST3B1, HSD11B2, HSD17B4, HSPA2, HSPB1, ID1, IFIT1, IFIT5, IFNGR1, IGF2BP3, IGFBP1, IGFBP4, IL17RC, IL1R1, IL22RA1, IL6R, IL6ST, ILDR1, ILRUN, IMPDH1, INHBB, INPP1, INSR, IP6K3,
IPMK, IPO13, IQGAP1, IQGAP2, IRAK3, IRS2, ITGA10, ITGB4, ITPK1, ITPKC, ITPR3, ITSN1, JAG1, JAGN1, JAK1, JAZF1, JCAD, JPH2, JPH4, JPT2, JRK, KANK2, KCMF1, KCNB1, KCNG1,
KCNH2, KCNJ11, KCNJ16, KCTD3, KDM4B, KIAA0232, KIAA1191, KIF13B, KITLG, KLF6, KLF7, KLF9, KLHDC4, KLHL2, KLHL29, KLHL35, KLHL36, KLHL4, KLHL7, KRT18, KRT7, KRT8, KRT81, KYAT1, LACTB,
LAMA4, LATS2, LCNL1, LDHA, LDHB, LDLRAD3, LDLRAD4, LDLRAP1, LEFTY1, LEPROT, LGALS12, LGMN, LIFR, LIMCH1, LIMD1, LINGO3, LIX1L, LLGL2, LMBR1, LMNB2, LMO4, LOC102724428, LONP2, LONRF1, LPCAT1,
LRP3, LRRC8A, LRRFIP2, LTBP1, LTBP3, LTBR, LURAP1L, LXN, LYPD6, LZTS3, MAD1L1, MAML3, MAN1C1, MANBA, MAOA, MAP2K2, MAP3K6, MAP7D1, MAP7D2, MAPK11, MAPK6, MAPK7, MAPKAPK2, MARVELD1, MAT2A,
MBD4, MBNL1, MBNL2, MBOAT2, MCCC2, MCL1, MEAF6, MEGF9, MERTK, MFGE8, MFSD6, MGLL, MGRN1, MICAL1, MICAL2, MICOS10-NBL1, MID2, MIDN, MKNK2, MLPH, MMACHC, MMP15, MMP24, MMP28, MOB3B,
MOGAT3, MPC2, MPV17L, MRFAP1, MRPL34, MRPL41, MRPS23, MRPS25, MRTFA, MSI2, MT1F, MT1X, MT2A, MTARC1, MTMR2, MTMR4, MTSS1, MTSS2, MUC1, MUC3B, MUL1, MUSK, MYBL1, MYBPC1, MYEOV,
MYH10, MYH6, MYLK, MYO1E, MYO9A, MZT2B, NAAA, NACC2, NAIF1, NAMPT, NAV2, NBEAL2, NBPF10, NBPF14, NBPF19, NCOA3, NCOR1, NCOR2, NDRG1, NDST1, NDUFAF6, NEBL, NEDD4, NEDD4L, NEURL1,
NEURL1B, NEXN, NFE2L1, NFE2L3, NFIA, NFIB, NFKB1, NFKBIA, NIBAN2, NICOL1, NID2, NINJ1, NKPD1, NKTR, NKX6-2, NMT2, NNMT, NOL3, NOTCH2, NOTCH2NLB, NOTCH2NLC, NOTCH3, NOVA2, NPC1, NPDC1,
NPHP4, NPR1, NPR2, NPTX1, NRCAM, NSDHL, NT5DC2, NT5DC3, NTHL1, NUAK2, NUDT10, NUDT16, NXN, OCEL1, OGT, OLFML2A, OPLAH, OPN3, OPRL1, OSBPL11, OSBPL1A, OTULINL, OTX1, P3H2, P4HA2,
PACSIN2, PALM2AKAP2, PAPSS1, PAQR7, PARP9, PCLO, PCSK6, PDE4DIP, PDGFB, PDHA1, PDIA5, PDK4, PDLIM1, PDXDC1, PDZD2, PEAK3, PEG10, PEMT, PER1, PER2, PEX11A, PEX11B, PFKFB2, PGC, PHACTR3,
PHF20, PHF8, PHKA1, PHKA2, PHLDB1, PHLPP1, PHYHD1, PIAS1, PIAS3, PID1, PIK3R1, PIM3, PIP5K1A, PISD, PITPNC1, PITPNM2, PITPNM3, PKD2L1, PKN1, PKP2, PLAAT2, PLAGL2, PLAU, PLCB4, PLCG1,
PLEC, PLEKHA2, PLEKHA7, PLEKHF2, PLEKHG2, PLEKHG4B, PLIN2, PLPP1, PLPP6, PLPP7, PLXNA1, PLXNA2, PLXND1, PNLIP, PNRC1, POC1B, POC1B-GALNT4, POMC, PON2, POTEF, POU5F1, PPA1, PPARA, PPARG, PPARGC1B,
PPL, PPM1H, PPM1K, PPM1L, PPP1CB, PPP1R12B, PPP1R13B, PPP1R14C, PPP1R1B, PPP1R37, PPP2CB, PPP3CA, PPP5C, PPTC7, PRDX5, PREX1, PRKAG2, PRKAR1B, PRKAR2A, PRKCA, PRKCD, PRKCE, PRKX, PRMT2IP, PROSER2,
PRR15, PRR15L, PRRC2B, PRRG4, PSAPL1, PSCA, PSD3, PSD4, PSMA6, PTGER4, PTGES, PTGES2, PTK2, PTK2B, PTPN13, PTPN14, PTPRM, PTPRU, PXDN, PXMP4, PYGB, RAB11FIP1, RAB11FIP3, RAB20, RAB27B,
RAB30, RAB3B, RAB3IL1, RAB4A, RALGAPB, RALGDS, RAP1A, RASGRP2, RASSF4, RASSF9, RBBP8NL, RBCK1, RBFA, RBFOX3, RBM20, RBM39, RBM8A, RBMS1, RCOR1, RDH13, REEP1, RETSAT, RGCC, RGS10, RGS2,
RHOB, RHOBTB1, RHOBTB2, RHOBTB3, RHOT1, RHOU, RILPL1, RNASEH2A, RNF145, RNF150, RNF170, RPRD1B, RPS6KA2, RPS6KA4, RPUSD3, RRAD, RRBP1, RREB1, RSPRY1, RTN4RL1, RTTN, RUNX1, RUSC2, RXRA, S100A10,
S100P, S1PR3, SAA2, SAMD8, SAPCD2, SBK2, SBK3, SCAP, SCAPER, SCD, SCEL, SCNN1A, SCNN1B, SCNN1G, SDK2, SEC14L2, SEC22C, SELENBP1, SELENOS, SEMA3F, SERPINA3, SERPINE1, SERPINF2, SFRP5, SGK1,
SGK3, SGMS1, SGPP2, SH3TC1, SHC1, SHMT1, SHROOM3, SIMC1, SLC16A1, SLC16A12, SLC16A3, SLC20A2, SLC22A3, SLC22A4, SLC22A5, SLC25A12, SLC25A16, SLC25A18, SLC25A21, SLC25A44, SLC26A2, SLC29A2, SLC2A14, SLC2A3, SLC2A4RG,
SLC35D2, SLC37A4, SLC38A1, SLC39A11, SLC39A14, SLC44A2, SLC45A1, SLC45A4, SLC4A11, SLC5A5, SLC6A19, SLC7A2, SLC7A7, SMAD7, SMARCD2, SMIM29, SMIM3, SMIM44, SMURF2, SNAPC3, SNN, SNRK, SNX27, SNX8, SOAT2,
SOCS3, SOCS6, SOS2, SOX13, SP8, SPC24, SPDEF, SPECC1, SPECC1L, SPNS1, SPRY2, SPRYD7, SPSB1, SPTB, SRGAP2, SRGN, SRPK2, SRSF10, SSH1, SSR3, SSTR2, ST3GAL1, ST3GAL4, ST3GAL6, STAB1,
STAC2, STARD13, STAT3, STBD1, STK24, STK39, STOM, SUPT7L, SUSD2, SUSD3, SYBU, SYNJ2, SYT8, TAC4, TACC1, TANC2, TBC1D1, TBC1D14, TBC1D16, TBC1D2, TBC1D20, TBC1D25, TBC1D2B, TBC1D8, TBX3,
TCAF2, TCP11L1, TEAD1, TERT, TES, TFCP2L1, TFDP2, TFEB, TGFB1I1, TGFBR1, TGM2, THBD, THBS1, THBS2, THRA, THRAP3, THRB, TIGD5, TIMD4, TIPARP, TIRAP, TLCD2, TMCC1, TMEM131L, TMEM164,
TMEM245, TMEM37, TMEM43, TMEM63C, TMEM70, TMSB10, TMT1A, TNFAIP3, TNFRSF1A, TNS2, TNS4, TOB2, TOM1L2, TOP1, TOR1AIP2, TOX2, TP53BP2, TP53I3, TP53INP1, TPM1, TPM2, TPPP, TRABD2A, TRAK2, TRAM2,
TRERF1, TRIB1, TRIB3, TRIM14, TRIM35, TRIM47, TRIM8, TRIO, TRIP10, TRNP1, TSC22D1, TSC22D2, TSC22D3, TSKU, TSPAN18, TSPAN3, TSPYL2, TSSK2, TTC39C, TTC7A, TTI1, TTYH2, TUBA3E, TUBB4A, TUBB6,
TUT4, TXNDC11, TYRO3, TYW5, UBAP1, UBAP2, UBC, UBE2E2, UCP2, ULK2, UNC5B, UPF1, URI1, USP2, USP28, USP33, USP48, USP9X, UST, UTP15, VAMP2, VASP, VCF1, VCL, VDAC2,
VEPH1, VIPR1, VSTM2L, WNK1, WNK2, WWC2, WWTR1, YAP1, YOD1, YPEL5, ZAR1, ZBED3, ZBTB16, ZBTB25, ZBTB38, ZBTB43, ZBTB7A, ZBTB7B, ZC3H12A, ZC3H12C, ZC3H14, ZDHHC18, ZDHHC6, ZDHHC7, ZDHHC9,
ZFAND5, ZFP28, ZFP36, ZHX1, ZHX3, ZNF185, ZNF257, ZNF277, ZNF281, ZNF296, ZNF579, ZNF644, ZNF710, ZNF740, ZNRF1, ZSWIM5, ZXDB, ZZEF1

Down-regulated or lower (1599):
AADAC, AAGAB, AASDHPPT, AATF, ABCB4, ABCB6, ABCC1, ABCC2, ABCC9, ABCG2, ABHD17C, ABI2, ABLIM1, ACAA2, ACIN1, ACSM3, ACTN2, ACVRL1, ADAM10, ADAM17, ADAM28, ADCY1, ADCY5, ADGRG1, ADGRG5,
ADGRL2, ADIPOR1, ADSS2, AFAP1, AGFG1, AGPS, AGR2, AHCYL1, AHI1, AHR, AIFM2, AKAP8, AKR1B10, AKR1C3, ALCAM, ALDH1A1, ALDH1B1, ALDH3A2, ALG14, ALX1, AMIGO2, AMOTL1, AMPD2, ANAPC10, ANKAR,
ANKEF1, ANKRD18A, ANKRD42, ANKRD50, ANKS4B, ANTXR1, ANXA3, ANXA4, AOPEP, AP1AR, AP2B1, AP4M1, APOL6, APPBP2, APPL2, AQP7, ARAP3, AREG, ARF4, ARFGAP1, ARFGEF3, ARHGAP12, ARHGAP15, ARHGAP18, ARHGAP21,
ARHGAP29, ARHGAP42, ARHGAP9, ARHGEF12, ARHGEF2, ARHGEF3, ARHGEF40, ARID3A, ARID5A, ARL4C, ARL5B, ASCC3, ASF1A, ASNS, ASPH, ASPHD1, ASTN2, ATF3, ATF5, ATG13, ATIC, ATL1, ATOH1, ATP10D, ATP13A3,
ATP2B1, ATP6V0A1, ATP6V0A2, ATP6V1C1, ATP8B1, ATP8B4, ATP9B, ATXN1, ATXN10, AURKA, AVL9, AXIN1, AXIN2, AXL, B3GALT5, B4GALNT1, B4GALT4, BAAT, BAG1, BAG2, BAHCC1, BAIAP2L1, BAMBI, BARD1, BASP1,
BAZ2B, BBIP1, BCAS1, BCAS2, BCAT1, BCL11B, BCL2L2, BCL7A, BCL9, BCO1, BDP1, BEND7, BHLHE40, BICC1, BIN1, BLTP2, BLZF1, BMAL1, BMP4, BMPR1B, BOD1L1, BPNT1, BRD2, BRD3, BRIX1,
BTBD3, BTN2A1, BUB1B, BUB3, C11orf24, C12orf75, C18orf32, C1GALT1, C21orf91, C2CD3, C2orf72, C5, C5orf24, C6orf141, CA12, CA8, CABLES1, CACNA1G, CACNB3, CACNG6, CADPS2, CALCR, CALCRL, CALHM5, CAMK2N1,
CAMLG, CAPN5, CAPRIN1, CAPRIN2, CARD10, CARD16, CARD6, CARS1, CASP4, CASP7, CASP8, CASR, CBL, CBLN2, CBX6, CCDC102A, CCDC117, CCDC134, CCDC184, CCDC198, CCDC34, CCDC68, CCNB1, CCND3, CCNH,
CCNJL, CCNYL1, CCP110, CCPG1, CCT2, CCT4, CCT6A, CD24, CD274, CD44, CD55, CD70, CDC14A, CDC25B, CDC42BPA, CDC42EP1, CDC50A, CDC6, CDCA7, CDCA7L, CDCP1, CDH17, CDH19, CDH2, CDH6,
CDIN1, CDK1, CDK12, CDYL, CEACAM5, CEACAM6, CEBPZ, CENPK, CENPU, CEP152, CEP162, CEP20, CEP41, CFAP20, CFAP263, CFAP44, CFAP47, CFAP73, CFH, CFL2, CGAS, CGNL1, CHD3, CHD4, CHD7,
CHEK1, CHGB, CHMP5, CHORDC1, CHST11, CILK1, CIP2A, CKS2, CLBA1, CLDN1, CLDN12, CLIC1, CLINT1, CLIP1, CLIP2, CLIP4, CLTC, CMC2, CMTR2, CNKSR3, CNNM4, CNTN1, CNTNAP3, CNTNAP3B, COASY,
COG6, COL1A1, COL27A1, COL5A2, COMMD8, COTL1, COX15, COX7A2L, CP, CPEB2, CPNE1, CPNE8, CPSF3, CPSF6, CREB3L1, CRIM1, CRYBG3, CSGALNACT1, CSNK1G3, CSNK2A2, CSRP1, CTDSP1, CTSC, CTSS, CTTNBP2NL,
CUTC, CX3CL1, CXCL1, CXCL3, CXCL5, CXXC1, CXXC4, CXXC5, CYB5B, CYP24A1, CYP26B1, CYP2S1, CYTH4, DAB2, DACT2, DAPK1, DAZAP2, DCAF1, DCAF13, DCBLD1, DCDC2, DCLK2, DDIT4L, DDX3X, DDX47,
DDX5, DDX52, DENND11, DENND1A, DENND4A, DENND5A, DENND5B, DEPDC1B, DEPTOR, DFFA, DGKE, DGKG, DHRS3, DHX15, DHX32, DHX34, DHX40, DHX8, DIO2, DIO3, DIP2B, DIXDC1, DKK1, DLGAP4, DLL4,
DMTN, DMXL2, DNAH7, DNAJA1, DNAJB11, DNAJB4, DNAJB9, DNAJC12, DNAJC22, DNAJC5, DNAJC8, DNM1, DNMT1, DNMT3A, DNTTIP2, DOCK10, DOCK11, DOCK7, DOK4, DOK5, DOK7, DOP1B, DPH2, DPY19L1, DPY19L2,
DRC10, DSC3, DSCAM, DSG2, DST, DTL, DUSP10, DUSP3, DUSP4, DUSP6, DUSP7, DUSP8, DYNC1H1, DYNLL1, DYRK2, E2F2, E2F3, E2F5, E2F6, EBF1, ECHDC1, ECT2, EDAR, EDEM1, EDN1,
EDNRA, EDRF1, EFHC1, EFR3B, EGLN1, EGLN3, EHBP1, EHBP1L1, EIF2B5, EIF2S2, EIF4G2, ELF3, ELF4, ELOVL2, ELP3, EMC2, EML1, EML4, ENC1, ENO2, ENTPD7, EPAS1, EPB41L1, EPB41L2, EPCAM,
EPHA2, EPHB2, EPHB3, EPHX1, ERBB2, ERC2, EREG, ERGIC2, ERMP1, ERN1, ERVV-2, ESCO2, ETFA, ETNK1, ETV1, ETV4, ETV5, ETV6, EVA1A, EVPL, EXOSC9, EXPH5, EXT1, EYA4, F12,
F2RL2, FAABTP, FAM107B, FAM149A, FAM167A, FAM171A1, FAM174A, FAM20B, FAM227A, FAM241B, FAM24B, FAM89A, FAM91A1, FANCI, FARP2, FAT4, FBXL19, FBXL20, FBXL4, FBXO30, FBXO5, FBXW10, FBXW10B, FCGBP, FDFT1,
FECH, FEN1, FERMT1, FFAR2, FGB, FGF13, FGFBP1, FGFRL1, FHL2, FICD, FILIP1, FKBP14, FKBP4, FLRT2, FLRT3, FLVCR1, FMN1, FMNL1, FNDC3B, FOXA1, FOXA2, FOXA3, FOXC1, FOXJ3, FOXN3,
FRMD4A, FRMD4B, FRMD5, FST, FTL, FUBP1, FUBP3, FZD7, FZD8, GAB2, GAB3, GABARAPL1, GABPB1, GABRA5, GABRB3, GAK, GALM, GALNT15, GALNT5, GAPVD1, GAR1, GAREM1, GARS1, GASK1A, GATM,
GBE1, GCC2, GCLC, GCLM, GCNT2, GCNT3, GDA, GDE1, GDF11, GDF15, GFPT1, GFRA2, GIGYF1, GINS3, GJD3, GLCE, GLDN, GLI1, GLIPR1, GLP2R, GLYCTK, GMNN, GNG12, GNL3, GNPDA1,
GNRH2, GOLM1, GOLPH3L, GORAB, GPAT3, GPATCH2, GPATCH2L, GPCPD1, GPD2, GPR135, GPR17, GPR37, GPRC5A, GPRIN3, GPX8, GRAMD1B, GRB14, GRB2, GRB7, GREM1, GREM2, GRHL3, GRIN2D, GRWD1, GSDME,
GSE1, GSPT1, GSR, GTF2E2, GTF2F2, GTPBP4, GTPBP8, GULP1, H2AC6, H3-3B, HABP2, HAS2, HAS3, HAT1, HCCS, HDAC1, HDAC4, HDGFL3, HEATR1, HEATR5A, HEXB, HEXIM1, HFE, HIF1A, HIP1,
HIVEP1, HIVEP2, HJURP, HKDC1, HLA-DMB, HMCN1, HMG20B, HMGB3, HMGXB4, HMOX1, HNF1B, HNF4G, HNRNPA1, HNRNPAB, HNRNPH2, HOMER1, HOXA3, HOXB3, HOXB5, HOXB6, HOXB8, HPS5, HR, HRH2, HS3ST1,
HSD17B12, HSP90AA1, HSP90AB1, HSPA12A, HSPA13, HSPA1A, HSPA1B, HSPA4L, HSPA5, HSPA9, HSPB8, HSPH1, IBTK, ICA1L, ICAM1, ID2, IDE, IDH3A, IDS, IER2, IER3, IER5, IER5L, IFI16, IFIT2,
IFNAR1, IFNGR2, IFT70A, IFT81, IGF1R, IGFBP3, IGFL3, IGSF1, IGSF10, IGSF11, IGSF3, IKBKB, IKBKE, IL11, IL1RAP, IMPA1, INF2, INPP4B, INSL4, INTS10, INTS13, INTS8, IPO8, IQCC, IQCE,
IRAK2, IRF2BP2, ITGA7, ITGAL, ITGB8, ITPR1, IVNS1ABP, IWS1, JAKMIP3, JARID2, JKAMP, JMJD1C, JUND, JUP, KANK4, KATNB1, KCNE4, KCNH3, KCNK5, KCNK6, KCNN4, KCTD12, KCTD15, KCTD20, KCTD6,
KDM2B, KDM3B, KEAP1, KIAA0319, KIAA1217, KIAA1549, KIF12, KIF18A, KIF24, KIF3B, KIF3C, KIFC3, KIRREL1, KLF10, KLF11, KLHDC7A, KLHL13, KLHL23, KLHL25, KNOP1, KPNA2, KRT12, KRT15, KRT19, KRT20,
KRT80, KRTAP4-4, KSR1, KYNU, L3HYPDH, L3MBTL3, LAMB1, LARGE1, LASP1, LDAF1, LFNG, LGR4, LHX1, LIAS, LIAT1, LIF, LIG4, LIMK1, LIN28B, LIPH, LITAF, LMCD1, LMLN, LMO2, LMO7,
LOC102724023, LONRF2, LPAR6, LPGAT1, LRATD2, LRP10, LRP12, LRP5, LRP6, LRP8, LRPPRC, LRRC49, LRRC61, LRRC8C, LRRC8D, LRRIQ1, LRRK2, LRRN3, LSG1, LSM5, LTAP1, LUZP1, LYN, LYPLA1, LZTFL1,
LZTS2, MACF1, MACIR, MAD2L1, MADD, MAF, MAFG, MAFK, MAK16, MALL, MALT1, MAMLD1, MANBAL, MANEA, MANSC1, MAP2K3, MAP2K6, MAP3K14, MAP3K20, MAP3K21, MAP3K8, MAP4K3, MAP7, MAPRE2, MARCHF4,
MARCKS, MARCKSL1, MARF1, MARVELD2, MAST2, MAST4, MATN2, MBOAT1, MCM10, MCM6, MCM8, MCOLN3, MCU, MED10, MED13L, MEGF6, MEIS2, METAP1, METAP2, METTL13, METTL21A, METTL4, MEX3A, MEX3B, MFF,
MFHAS1, MFSD12, MGAM, MGAM2, MGAT4B, MGAT5, MGAT5B, MGME1, MICU1, MINDY3, MISP, MKRN1, MLEC, MLF1, MLH1, MLLT11, MLLT3, MLXIP, MMAB, MMP7, MNT, MNX1, MORC3, MORF4L2, MPG,
MPHOSPH8, MPP7, MPZ, MRAP2, MRPL50, MSH2, MSH6, MST1R, MTCL1, MTF2, MTHFD2, MTMR11, MTREX, MTRR, MUC13, MUC16, MUC5AC, MUC5B, MXRA7, MYB, MYD88, MYEF2, MYH9, MYLIP, MYO10,
MYO18A, MYO1B, MYO5B, MYOF, MYRF, N4BP2, NAA20, NAA25, NAA40, NARS1, NASP, NAT8, NAV1, NAV3, NBEA, NBR1, NCALD, NCAPG, NCEH1, NCK2, NCKAP5, NCMAP, NCOA7, NDUFV2, NECAB2,
NEIL3, NEK10, NEK2, NEK7, NF1, NFAT5, NFATC1, NFATC2, NFE2L2, NFKB2, NFKBIZ, NHERF1, NHS, NHSL3, NIFK, NIP7, NIPAL4, NKIRAS2, NKRF, NKX3-1, NOB1, NOL4L, NOLC1, NOP56, NOSTRIN,
NOVA1, NPAS2, NPY2R, NQO1, NQO2, NR0B1, NR1D1, NR1H4, NR3C1, NR3C2, NR4A1, NR4A3, NR5A2, NRG1, NRG4, NRIP1, NRP1, NSD3, NSF, NSG2, NT5C2, NT5C3A, NT5E, NTN4, NUAK1,
NUDT19, NUP107, NUP153, NUP155, NUP160, NUP58, NUP62CL, NXPE3, OAS1, OAS3, OCLN, ONECUT2, OR2A1, OR2AT4, OR6C4, ORAI2, OSBPL10, OSBPL3, OSGIN1, OSGIN2, OSTC, OSTM1, P2RY6, PACC1, PADI1,
PADI2, PADI3, PAK1IP1, PALS2, PANX2, PAPOLA, PAPSS2, PAQR5, PARD3, PBX1, PCDH10, PCDHA13, PCDHAC1, PCDHB16, PCED1B, PCMTD1, PCNA, PCNX2, PCSK9, PDCL, PDE10A, PDE1C, PDE3A, PDE4B, PDE4D,
PDE5A, PDE7B, PDE8A, PDGFD, PDHB, PDLIM5, PELI2, PERP, PEX2, PEX26, PFDN4, PFKM, PFN2, PGAP6, PGM2L1, PGPEP1, PHACTR2, PHF14, PHF21A, PHF3, PHLDA2, PHLDB2, PHTF1, PIK3C2B, PIK3CA,
PIK3R3, PIP4K2A, PIP4P2, PIR, PITPNM1, PKDCC, PKN1, PLA2G4A, PLAGL1, PLAUR, PLCD3, PLCE1, PLCH1, PLCL2, PLCXD3, PLEKHA5, PLEKHG3, PLEKHH2, PLEKHN1, PLK2, PLK3, PLOD2, PLPP2, PLPP5, PLS1,
PLS3, PLSCR1, PLXNB1, PMAIP1, PMEPA1, PNMA2, PNO1, PNPT1, PODXL, POF1B, POGLUT3, POLD4, POLR1A, POLR2B, POLR2C, POU2F1, PPFIBP1, PPFIBP2, PPP1R9B, PPP2R5C, PPP3R1, PPP4R1, PPY, PRAC2, PRDM11,
PRG2, PRICKLE2, PRIM1, PRIM2, PRKAA1, PRKACB, PRKAR1A, PRKCG, PRKCH, PRKCSH, PRKD2, PRNP, PRODH2, PRR5, PRR5L, PRR7, PRRG1, PRRT1B, PRSS23, PRTG, PSAT1, PSG2, PSG5, PSG8, PSMA3,
PSMB9, PSMC3IP, PSMD11, PSMD14, PSMD7, PSRC1, PTBP1, PTBP3, PTGS2, PTHLH, PTPRH, PUDP, PUM1, PWP2, PXK, PXMP2, PYCR2, PYGM, QPCT, QSOX2, QTRT2, RAB10, RAB11A, RAB11FIP4, RAB31,
RAB36, RAB37, RAB40B, RABGGTB, RAD51AP1, RAD51C, RAG2, RAI14, RALGAPA1, RALGAPA2, RAP1GAP, RAP2B, RAPGEF1, RASA3, RASGRP3, RASSF10, RASSF3, RASSF6, RAVER2, RBFOX2, RBM23, RBM24, RBM41, RBM47, RBMS2,
RBMX, RBPMS, RCC2, RCOR2, RELB, RELT, REP15, RFC3, RFC4, RFK, RFTN1, RFWD3, RFX3, RGL2, RGS12, RGS14, RGS17, RGS20, RHOF, RHOQ, RHPN2, RIMKLA, RIN2, RIPK2, RMND5A,
RNASE4, RNASEL, RND1, RNF103, RNF144B, RNF19A, RNF213, RNF44, RNFT1, ROBO1, ROCK2, RPE, RPIA, RPS6KA3, RPS6KB1, RRM2B, RRP12, RTN4RL2, RUMY1, RXFP4, RXYLT1, RYK, SALL2, SAMD11, SAMD13,
SAMD5, SAMD9, SAT2, SAXO6, SBNO1, SCAF1, SCAMP1, SCARA3, SCD5, SCRN1, SCYL3, SDC4, SDCBP, SDR16C5, SEC14L3, SEC24D, SELENOI, SELENOK, SEMA3A, SEMA3B, SEMA3E, SEMA4G, SENP1, SERINC5, SERPINA2,
SERPINB1, SERPINH1, SERTAD2, SERTAD4, SESN3, SETBP1, SETX, SFMBT2, SFR1, SGCD, SH2B3, SH2D4A, SH3KBP1, SH3PXD2A, SH3RF1, SH3RF2, SHH, SHLD1, SIM2, SIN3A, SINHCAF, SIPA1L2, SIPA1L3, SIRAL1, SIRPA,
SIX4, SLAIN1, SLC11A2, SLC12A2, SLC12A7, SLC16A4, SLC16A7, SLC17A8, SLC18B1, SLC19A3, SLC1A5, SLC20A1, SLC22A23, SLC25A37, SLC26A9, SLC2A12, SLC2A13, SLC35G1, SLC37A3, SLC38A6, SLC3A2, SLC40A1, SLC46A1, SLC4A4, SLC4A7,
SLC71A2, SLC7A1, SLC7A11, SLC8A1, SLCO3A1, SLFN11, SLFN5, SLK, SLTM, SMAD3, SMAD6, SMAGP, SMARCA1, SMARCC1, SMIM13, SMIM31, SMOC1, SMTN, SNAP25, SNAPC1, SNAPC4, SNRPB2, SNRPE, SNTB1, SOAT1,
SOCS2, SOX2, SOX21, SOX4, SOX6, SOX9, SP3, SP4, SP9, SPAG1, SPAG9, SPATA2L, SPATA6L, SPATS2L, SPDL1, SPIN4, SPINDOC, SPIRE2, SPOPL, SPRED1, SPRTN, SPRY4, SPTLC3, SQSTM1, SRC,
SREBF1, SRP54, SRSF2, SRSF7, SRXN1, SSB, SSBP3, SSBP4, SSTR5, ST6GAL2, ST6GALNAC1, ST6GALNAC4, ST8SIA4, STAM2, STAT6, STEAP1, STEAP2, STIM2, STING1, STIP1, STK32B, STK38, STK38L, STOX2, STRN3,
STS, STX3, SUCLA2, SUCNR1, SUCO, SWAP70, SYNE1, SYNM, SYNPO2, SYT1, SYT13, SYTL2, SYTL5, TACR1, TAF4B, TAGLN2, TANC1, TANK, TAOK3, TAPT1, TARBP1, TARS1, TAS2R5, TBC1D15, TBC1D4,
TBC1D7, TBK1, TBKBP1, TBL1X, TBL1XR1, TBPL1, TBX18, TC2N, TCAIM, TCEA1, TCF12, TCF21, TCF7L2, TCP11L2, TDG, TDP2, TDRD3, TEAD2, TENT5A, TESC, TEX10, TFAP2C, TFPI, TFPI2, TGFA,
TGFB1, TGFB2, TGFBI, TGFBR2, TGIF1, THSD1, TIGD4, TJP2, TLE1, TLE3, TLE4, TLR1, TLR3, TLR6, TM4SF1, TM4SF18, TM4SF20, TMC5, TMC7, TMED8, TMEFF2, TMEM126B, TMEM144, TMEM156, TMEM169,
TMEM184A, TMEM200A, TMEM229A, TMEM243, TMEM45A, TMEM45B, TMEM65, TMEM67, TMEM92, TMEM97, TMF1, TMPRSS4, TMT1B, TMTC4, TNFAIP1, TNFAIP2, TNFRSF10B, TNFRSF11B, TNFRSF12A, TNFRSF21, TNFSF15, TNFSF9, TNPO1, TNRC18, TNS3,
TOB1, TOMM5, TOPBP1, TOPORS, TOR4A, TOX3, TP53, TP53I11, TP63, TPBG, TPCN1, TPP2, TRAF3, TREX1, TRIM16, TRIM32, TRIM38, TRIM45, TRIM5, TRIM6-TRIM34, TRIML2, TRIP6, TRIQK, TRMT10A, TRMT10C,
TRMT11, TRMT6, TSNAX, TSPAN13, TSPAN15, TTC1, TTC39B, TTC6, TTC8, TTC9C, TTF1, TTL, TTLL9, TTYH3, TUB, TUBA4A, TUBB, TUBB2A, TUBD1, TUFT1, TUG1, TVP23B, TXNRD1, TYW3, UBA2,
UBA6, UBASH3B, UBE2O, UBE3C, UBQLN1, UCK2, UGDH, UMAD1, UNC119B, UNC13A, UNC5CL, UNC5D, UNKL, UPK1B, USB1, USHBP1, USP12, USP18, USP3, USP36, USP6NL, UTP14A, UTP25, UTP4, UXS1,
VASH2, VASN, VAV3, VEGFA, VEGFC, VMA12, VPS50, VSIG1, VTCN1, VTN, VWA7, WASHC5, WDR12, WDR19, WDR3, WDR35, WDR44, WDR73, WEE2, WLS, WNT7B, WNT9A, WSB1, WWP1, XBP1,
XK, XPOT, XRCC5, XRN2, YARS1, YPEL2, ZBTB18, ZBTB33, ZBTB44, ZC3H11D, ZC3HAV1, ZC4H2, ZEB1, ZFAND6, ZFR, ZNF136, ZNF180, ZNF195, ZNF24, ZNF266, ZNF286A, ZNF300, ZNF317, ZNF331, ZNF441,
ZNF45, ZNF462, ZNF469, ZNF484, ZNF496, ZNF501, ZNF503, ZNF518B, ZNF530, ZNF558, ZNF561, ZNF562, ZNF564, ZNF587B, ZNF624, ZNF658, ZNF780A, ZNF792, ZNFX1, ZNHIT6, ZSCAN2, ZSWIM4, ZSWIM6, ZWINT
